# BRD-K19220233_JNK-9L_MCF7_3_h_3.33_um

Organism: Homo sapiens
Source: Harmonizome dataset LINCS L1000 CMAP Signatures of Differentially Expressed Genes for Small Molecules
Set type: small molecule perturbation
Association: gene-small molecule associations by differential expression of gene following small molecule perturbation
Measurement: gene expression by L1000 assay

Increased expression (31):
1060P11.3, ADD3, ALCAM, CXCL8, DHCR24, DIAPH2, EIF5A, FBN1, FSTL1, GSTP1, IFI6, IGFBP2, IGFBP7, LAPTM4B, LARS1, ME1, ME2, MORC4, PI3, PKIG, PLAGL1, PRAME, QDPR, SCGB1A1, SERPINE2,
SH3YL1, SLC44A4, SRPX, TGFBR2, TMEM45A, UGCG

Decreased expression (44):
AMIGO2, ARID4B, ATF3, BAMBI, BEX1, CCL5, CCNE2, CCNF, CDCA4, CEBPA, CITED2, DLX2, DNAJB1, DUSP5, EIF5, FZD7, GATA2, ID2, IER2, IER5, KYNU, LMO2, LPAR6, MAFF, NCK1,
NFIL3, OSR2, PEG3, RRM2, RRS1, SGK1, SLC2A3, SMAD7, SOX4, SUV39H1, TBX3, TFAP2A, TFAP2C, TIPARP, TM2D3, TRIB3, TSC22D2, VEGFA, ZNF217
